Set: 14-3-3 Reader Phosphorylated Aberrant GSE72860 1
Species: Mus musculus
Database: Enrichr library RNAseq Automatic GEO Signatures Mouse
Study: GSE72860
Set type: genes differentially expressed between conditions of a GEO RNA-seq study

Up-regulated or higher (250):
Zfp280c, Rgs17, Esr1, Tnnt2, Gja1, Btg3, Grem2, Nup133, Itgb7, Nqo1, Rif1, Paip2b, Slc16a13, Cobll1, Exoc3l2, Ahr, Prps1, Arhgap11a, Cdca7l, Dclk1, Gm15484, Slc2a7, Ddx18, Lyar, Slc4a4,
Des, Sinhcaf, Gm28539, Fosl1, Pals2, Ccn2, Als2cl, Cd59b, Myh14, Cfap161, Gpr137b, Dars2, Ipo7, Tcof1, Ect2, Fbl-ps2, Fanca, Gart, Polr1b, Pfkp, Mphosph10, Mars2, Hspb6, St6galnac4, Hdgf,
Ddias, Spout1, Ddx27, Tubb4a, Pin4-ps, Gk, Ybx3, Noc2l, Nop56, Fam185a, Fhdc1, Prl2c2, Gsdme, Zim1, Ola1, Slc48a1, 1110002E22Rik, Thbd, Nop2, Gprc5a, Fst, Exosc2, Grb14, Tnfrsf22, Kcnab1,
Cmtm4, Wdr36, Adarb2, Plaur, Adat1, Ssrp1, Wdr75, Rps2-ps10, Cdk18, Slc20a2, Nfatc1, Abcb1b, Ahctf1, Hk2, Gins3, Xpo4, Nlrc5, Prl2c5, Gm8116, Pycr2, Grwd1, Pold2, Hmga1, Ereg, Nucleolin,
Zc3h8, Cbx3-ps6, Ptprt, Ptx3, Rcl1, Mthfd1l, Selenoh, Gm14681, Nr1h5, Mthfd1, Mgl2, Pcna, Dtl, Rab3c, Ramp3, Mrto4, Mcrip2, Anxa3, Pfas, Orc2, Ftsj3, Slc29a1, Nolc1, Nup160, Ruvbl2,
Dnajc2, Srm, Ptprm, Zbtb12, Klk9, Pabpc4, Ckap2, Foxl1, Cad, Abcc1, Atic, Hspe1, Znrf2, Bag4, Kitl, Ryr1, Napsa, Card10, Ifrd2, Ptcra, Gm18609, Hells, Parp1, Rrp9, Slc2a1,
Alg8, L3mbtl2, Nid1, Cdsn, Pus7, Nav2, Tars3, Dennd2d, Aaas, Angptl2, Dusp8, Klk10, Gm9531, Nhp2, Slc7a2, Sdf2l1, Twnk, Adsl, Aspm, Necab3, Mcm3, Trmt6, Mif, Prmt7, Eif3d,
Fetub, Bacc1, Slpi, Utp14a, Serpinb9g, Kcnj14, Kctd13, Mcm10, Cse1l, Cacybp, Mybbp1a, ADSS, Zfp365, Esd, Gtse1, Alg3, Ccn1, Anxa8, Gclc, Ung, Pdgfc, Asgr1, Prdx6, Aldh3a1, Foxc2,
Sh3tc1, Atad3a, Ccnd1, Zxda, Cdt1, Mfng, Pdcd11, Hmga2, Cdca7, Prl2c3, Pcgf6, Zmynd19, Hmga1b, Mcm2, Tmem171, Mcm8, Tead4, Ush1c, Kansl2, Rrp12, Mcm5, Eif1ad, Gm7993, Ttf2, Dcaf15,
Naf1, Usp53, Il1rl1, Krt14, Rad9a, Nol9, C1qbp, Gemin5, Dctd, Mdn1, Npm1, Cmah, Lef1, Mcm6, Dctpp1, Shmt1, Rccd1, Wwc1, Map6, Ppbp, Heatr1, Stk39, Ptgdr, Rnd1, Wdr77

Down-regulated or lower (250):
Smg6, Psme2, Ms4a4d, Synpo, Ifi27, Casp12, Ttyh3, Mycn, Aebp1, Parp14, Idh1, Dapk1, Cpt1a, Amot, Stra6, Glp2r, Rasl10b, Rin2, Scp2, S1pr3, Scly, Scrn1, Tnfsfm13, Xaf1, Glt8d2,
Hgf, Cyp51, Dkk2, Zc3h12c, H1f2, Pdlim2, Marcks, Brdt, Irag1, Adamts2, Chst11, Fkbp14, Trp53inp2, Ly6e, Jup, Nedd9, Ephb3, H6pd, Bmper, Emilin1, Angptl4, Morc4, Errfi1, Olfml2b, Sesn3,
Add2, Mfap4, Nid2, Klc4, Tapbp, Lynx1, Hsdl2, Kalrn, Ccpg1, Pdpn, Lbp, Plau, Adamts4, Hoxd3, Klf12, Runx1t1, Plekha4, Kank3, Srr, Cyth3, Aoc3, Tmem182, Gm28230, Tle6, Rbms3,
Sema3f, Itgbl1, Prss23, Hsd17b11, Calml4, Tnfsf12, Hoxd8, Gxylt2, Acaa2, Sertad4, Dynlt1b, Rnasel, Sh3gl1, Dipk1a, Fos, Rgcc, Wdr13, Egr3, Egr2, Adamts10, Meis1, C1ra, Tpcn1, Abcd1, Tram2,
Farp1, Axin2, Egfr, Itga11, Tspan31, Col5a1, Stoml1, Gp1bb, Gas7, Fam20a, Adamts6, Paqr8, Ssbp2, Espnl, Col6a1, Cyp2d22, Ifi202b, Megf9, Glipr2, Wnt5a, Zfp810, Rigi, Tcp11l2, Agap2, Hlf,
AC152063.15, Creb3l2, Tanc2, Parp9, Nav1, Loxl1, Col5a3, Txnip, Spry4, Fam114a1, Bmp1, Optc, Nxph4, Mab21l2, Gm14020, Medag, Cpt2, Dennd2b, Osr1, F2r, Hoxd4, Anxa6, Zfp503, Tgfbr2, Oasl2,
Smarca1, Smim1, Gm13290, Ulk2, Frmd5, Atp2b4, Rgmb, Gm45234, Ssbp3, Stat2, C3, Bloc1s1, Wls, Gpr153, S1pr1, Papss1, Pde4b, Cfap299, Creb3l1, Pdzrn3, Rnf150, Bmf, Gm16531, Oaz2, Ptpn13,
Mfap5, Clu, Hic1, Mgat3, Pcdhb22, Svbp, Sobp, Nuak1, Matn2, Igtp, Ifi203-ps, Selenop, Vwa5a, Il15, Zfp949, Podn, Glis2, Ifi205, Cxcl12, Zhx1, Slc9a4, Irf1, Uba7, Cyp4f17, Spry1,
Isg15, Galnt2, Sp100, Ikbip, Sting1, Rgma, Kremen1, Mfsd12, Apobr, Ednra, Epg5, Cirbp, Col3a1, Slc25a23, Maged2, Il11ra1, Tgfb3, 2510009E07Rik, Ccdc80, Tle2, Scara3, Adgre5, Lrig1, Gdf11, Mxra8,
Hoxc6, Septin9, Fzd2, Mmd, R3hcc1, Rgs3, Slc4a2, Sgsm2, Stat3, Mrgprf, Tcf4, Prelp, Pdgfra, Cp, Klf3, Mmp19, Mospd3, Frmd6, Trio, Agtr2, Rab36, Egr1, Gbp2, Postn, Ccl17
